# 2-Aminopurine

Organism: Homo sapiens
Source: Enrichr library LINCS L1000 Chem Pert Consensus Sigs
Set type: genes differentially expressed after treatment with a drug or compound
Resource: https://maayanlab.cloud/sigcom-lincs/#/Download

Up-regulated or higher (249):
HOXA10, GINS1, ITGAV, F2RL1, COL6A2, IGFBP1, NFIB, WWTR1, OSR2, DPYSL3, CHRNA3, ODC1, COLEC11, ALDH1A3, TSPAN8, VASP, FUBP1, HDAC9, CXCL5, PPP1CB, PPP1R3C, GATA6, SLC24A3, CXCL8, AHSG,
NBEA, PDE9A, C5, MUC13, ALDH5A1, SPRED2, CDC25B, RHOC, MT1M, RRS1, FGB, ITIH3, TCIM, SLC30A1, SDC2, SELENOW, TM4SF4, FZD5, ACTA2, CFD, VDAC1, VTN, KLK10, MT1G, CLGN,
CCN2, SERPING1, BICD1, PLN, UBE2E1, RBP1, SERPINF1, MYRF, PDIA4, MAB21L2, TSPAN4, ISG15, HOPX, TXNDC9, C1QL1, ENC1, AGR2, PI3, STC1, MAGEA3, GAS1, REG1A, CHEK2, HHEX, ELK3,
NPRL2, CDC20, LMCD1, MUC5B, ZNF593, EIF4E2, MMP9, FABP1, CLU, CSGALNACT1, COL14A1, GNG11, TOB1, APOA2, EPHA3, ATP2B4, SERPINB6, CCNB2, TMEM106B, NR0B1, CPS1, TENT5A, UPK1B, DES, HEPH,
FST, ZBED2, RAB25, MXRA8, NDRG3, PLA2G2A, CP, C7, IGFBP3, FASTKD5, PRDX4, APOA1, IFI6, TLE1, CRYAB, NCALD, TCIRG1, WASHC4, ACTG2, PALLD, NT5E, LPAR1, BANK1, HOMER1, JMJD6,
ENO3, IL13RA2, SFRP1, SSR3, GLIPR1, CCNE2, CALD1, GPRC5C, PRKCH, WT1, IGFBP5, CNTN1, RAMP1, APLP2, SPARCL1, FERMT2, MYH11, COL4A5, BACE2, CCN1, BAG2, NGRN, S100P, NXT1, PDGFRA,
CXCL12, ARHGAP29, KCTD12, IDH2, AKAP12, EPN2, ID4, MT1F, COCH, CRP, MXRA7, TFPI2, JAG1, STAR, AMBP, SPARC, RFK, POLR2H, PCSK6, KRT81, APOBEC3B, ADIRF, BCHE, FBXO21, PEG3,
APOH, CD79A, PXMP2, ENPP1, NR4A1, CSRP1, ABCG2, KRT20, SMS, CTNND2, MAGEA6, HMGCS1, PDZRN3, FXYD6, CNN1, RARRES1, CAST, TBX3, FGL1, TPM2, FAIM, EPB41L4B, LARP6, OBSL1, FGA,
TRPM4, TFRC, AMIGO2, SPP1, LGALS3, MMP3, MDK, DLK1, SCRG1, EMILIN1, IKZF1, WEE1, RCN1, PCOLCE, PROM1, PSMD2, ITM2C, LTBP1, TOX3, RIOX2, RIN2, ZIC1, CLEC11A, TRMT13, TGFBI,
SERPINB2, MT1E, FLNC, PSMA5, UTP14A, HOXC6, PLXNB2, ZFPM2, MYBL2, RNASET2, DNAJB1, ADAMTS1, NCAM1, LGR4, THBS1, ASCL1, MEIS1, TSPAN13, CFTR, ZYX, MAPKAPK5, SIGLEC15, DEFB1, PID1

Down-regulated or lower (243):
PSMD5, ABHD4, CDK7, CTH, RRN3, BCL2A1, FSTL1, ADGRF5, FAM117A, ZFP36L1, CXCL14, PGD, CCDC28A, GPATCH8, KRT5, MAPRE2, SCRN1, MET, ALDH3A1, ZBTB43, EGFL6, FLT1, FBXO2, ABCC5, RTN4,
LTF, SFN, PPL, PLAC8, DPP4, SIRT3, HMG20B, ICAM1, SCNN1A, SQLE, EIF2AK1, SUPV3L1, BCL11A, ACAT2, MNDA, CLC, STK10, OGFRL1, BBOX1, SCGB1A1, STAM, MSRB1, HP, SFTPD, CLEC2B,
ROGDI, NINJ1, AZGP1, ELOVL5, SRD5A1, NPC1, ARMCX1, IL27RA, CX3CL1, RGCC, ALDH8A1, KRT13, CDC42EP3, CD36, CRYBG1, IGHMBP2, AKR1C1, MCTP2, MBOAT7, EAPP, FBN2, TPSAB1, PIEZO2, MBIP, LAMP3,
TNFAIP6, MME, NDNF, HLA-G, NQO2, SERPINA1, AOC1, TAC1, ARPP19, MED24, S100B, EEF2, PLAAT3, GTF2H4, EIF4H, AUTS2, PDZK1, RGS1, KRT14, ECHDC3, FGR, SPATS2L, SLC47A1, LPL, GNAS,
CAPG, NECAP1, KRT6A, B4GALT5, EPYC, FOLR1, ZW10, CYTIP, LSM5, GCLC, GSTP1, NHERF1, CYP4B1, IFI44L, AGTPBP1, AHNAK2, L1CAM, KCNJ15, CYTL1, NOTCH1, SLC2A1, FLVCR2, CST4, RFC2, LEF1,
PELI1, TCN1, CA12, ODAM, RAB11FIP1, EPB41L3, NEU1, P3H2, CISD1, HLA-DQA1, AKR1C2, OLFML2A, FZD2, FMO1, ALAD, EXPH5, ANXA3, TENM3, NEBL, PTBP3, CRABP2, WIPI1, PUF60, ATP6V1G1, KLF9,
TMEM87A, HEY1, NMT2, SLC7A11, TACSTD2, CYP27A1, LTA4H, NOD2, FABP4, CSF2RB, IMPA2, HLA-B, IFIH1, ZFAND5, WNK1, PRG2, GSTA1, ATP6V0E1, ELANE, TP63, EIF5, ERG28, LRP2, LASP1, RAPGEF2,
TPSB2, PLAT, CST1, PTPRE, CAPN3, OLR1, NOX4, S100A2, SFTPC, HBP1, G6PD, TESK2, SERPINB9, TRIM29, S1PR1, GAL, IFRD2, MREG, LGALS8, SERPINE2, UBB, FMO2, EHD2, RAD23B, SLC12A7,
SQSTM1, ITM2A, POSTN, GPR87, ATP6V1D, HLA-F, CTSH, CD59, SFTPB, MPPED2, ACOT13, AREL1, CPA3, UNC13B, CELSR1, PITX1, TNFAIP8, FCER1A, SLC12A6, ATG14, ASPA, CALML3, SERPINI1, CEACAM8, PSMB7,
BMP4, SRP14, CELF2, MAP3K8, SFTPA2, IFITM3, SCD, ANOS1, USP6NL, MICB, IFIT1, CXCL10, CUX1, TXN, ITGA3, ACSL1, PLXNC1, NPC2
